CAG Length-Dependent Genes In 2 Mon Mouse Cortex PMID26900923
Mus musculus, Enrichr library HDSigDB Mouse 2021

Study: PMID:26900923
Set type: gene signatures collected for Huntington's disease research
Resource: https://www.hdinhd.org/

Genes (9):
- Alb (albumin)
- Apob (apolipoprotein B)
- Cyp1a2 (cytochrome P450, family 1, subfamily a, polypeptide 2)
- Fgg (fibrinogen gamma chain)
- Gc (vitamin D binding protein)
- Gpr153 (G protein-coupled receptor 153)
- Grk4 (G protein-coupled receptor kinase 4)
- Pomc (pro-opiomelanocortin-alpha)
- Tat (tyrosine aminotransferase)
